Gene set: SREBF2
Organism: Homo sapiens
Source: Harmonizome dataset CM4AI KOLF21J CRISPRi Gene Perturbation Atlas
Set type: gene perturbation
Association: gene-gene perturbation associations by differential expression of gene A following perturbation of gene B
Measurement: gene expression by RNA-seq
sterol regulatory element binding transcription factor 2. This gene encodes a member of the a ubiquitously expressed transcription factor that controls cholesterol homeostasis by regulating transcription of sterol-regulated genes. The encoded protein contains a basic helix-loop-helix-leucine zipper (bHLH-Zip) domain and binds the sterol regulatory element 1 motif. Alternate splicing results in multiple transcript variants. [provided by RefSeq, Jul 2013] (NCBI Entrez Gene Database, 6721)

Increased expression (242):
MYLK4, PIWIL3, POU1F1, TMPRSS15, TMEM229B, TMEM132D, KCNJ9, PCDHGA7, NTRK1, GMNC, ALDH3B1, TSGA13, AKAP3, TCP11L2, ADGRG1, HHEX, FCGR2A, S100Z, GALNT15, CYP2C18, VIT, PDE7B, SLC28A2, TMEM272, C11orf42,
IL2RG, SIM1, WASL-DT, BDKRB2, CFI, CRX, KHDC3L, GNLY, ACVRL1, CRIP1, SLC26A9, CLEC12A, CD6, ZNF467, SIX2, TCP11, PIGZ, SPAM1, CEP295NL, GATA5, APLN, DDN, GRXCR2, PGBDF, TRAT1,
HGF, UBE2U, CA7, PCDHB8, GUCY2F, AKR1C2, TNNI1, SPINK4, CELF3, ZNF556, KCNIP3, FAM187B, TBC1D3I, TMIGD1, TMPRSS7, PAPOLB, FOXC2, DOK7, CMKLR1, HTR3E, CCDC42, ADGRG3, MYH6, H4C11, C20orf204,
MAJIN, ITPRID1, TERB1, TMEM275, H2BC1, ELFN2, NPIPB8, RAI14, VCX3B, THPO, WNT11, PRB2, CCIN, PCDHA7, FOXD1, ACTRT1, ANGPT4, OVOL3, NHLRC4, SAA1, PLB1, RGS21, S100G, CCR9, GJD3,
GNPDA1, FAM186B, MS4A6E, SPINK13, CYP2C19, DNAJB13, NOG, POF1B, C11orf91, CXCR2, MAP3K19, WFDC6, HAVCR1, NPFFR1, FNDC8, KCNC2, CYP2A6, PATE2, MT1A, LST1, PSORS1C1, POU3F2, MAPK11, IFIH1, CIDEA,
TAF7L, MAB21L2, TMPPE, ORM2, NKX6-3, MYADML2, FAIM2, RIN1, CDC42EP3, CNGB1, DRC7, SI, TF, EMP1, TBXA2R, C2CD4B, MS4A7, IL18, KLK3, SAMD5, ZC3H11D, HLA-DQA1, BCL2A1, COL22A1, OXT,
SHCBP1L, FGF9, ANGPTL3, PRSS22, NRSN1, G6PC2, CD36, SHISA3, PITX1, CDC14C, OR14A2, ZC3H11B, TRAF3IP3, RXRG, CCDC87, TMC8, CSNK2A3, CAPS, GRAPL, HBM, TGM3, ACY3, IFITM10, PLA2G7, AKT1S1,
S1PR5, LDHD, KLB, FYB2, STAT4, WTIP, ASH1L, PRSS12, SMPDL3B, DNAJC5, PCBD1, RAB24, STN1, EVPL, PNMA5, OIT3, PCDHA12, EXOC3, FGF18, NKX3-1, CLEC2D, TMEM185B, GCFC2, CHP1, SIAH3,
ISM2, HMGA2, DRP2, PYCR1, CDK5, NHSL1, PLAAT5, ZNF784, CHD2, TGOLN2, ASAP1, MTMR14, MEGF6, RPL17, PIGG, WBP2, SLC16A14, TMTC1, AFAP1L2, ZNF260, CGREF1, OXNAD1, OSGIN2, CNKSR1, COG4,
DDB1, ATP6AP2, GARIN1B, NKAIN4, RGMB, IRS1, ANKRD29, SLC25A11, KCTD17, BTAF1, CLTB, ZNF527, TRPM2, PRKCH, SPECC1L, OFD1, SYT16

Decreased expression (113):
- SREBF2 (sterol regulatory element binding transcription factor 2)
- HMGCR (3-hydroxy-3-methylglutaryl-CoA reductase)
- LENG1 (leukocyte receptor cluster member 1)
- CYP51A1 (cytochrome P450 family 51 subfamily A member 1)
- CD200R1L (CD200 receptor 1 like)
- CHRNA3 (cholinergic receptor nicotinic alpha 3 subunit)
- ECM1 (extracellular matrix protein 1)
- TMEM176B (transmembrane protein 176B)
- STXBP2 (syntaxin binding protein 2)
- ZNF582 (zinc finger protein 582)
- FPR2 (formyl peptide receptor 2)
- FZD1 (frizzled class receptor 1)
- CYTIP (cytohesin 1 interacting protein)
- CIITA (class II major histocompatibility complex transactivator)
- GYPE (glycophorin E (MNS blood group))
- ACAN (aggrecan)
- TGFB3 (transforming growth factor beta 3)
- FAM229A (family with sequence similarity 229 member A)
- OXER1 (oxoeicosanoid receptor 1)
- LGALS9 (galectin 9)
- PFKFB1 (6-phosphofructo-2-kinase/fructose-2,6-biphosphatase 1)
- RGS7BP (regulator of G protein signaling 7 binding protein)
- C1orf202 (chromosome 1 open reading frame 202)
- FAR1 (fatty acyl-CoA reductase 1)
- PLA2G2A (phospholipase A2 group IIA)
- SMIM41 (small integral membrane protein 41)
- SVOP (SV2 related protein)
- FDFT1 (farnesyl-diphosphate farnesyltransferase 1)
- FAM131C (family with sequence similarity 131 member C)
- NRIP2 (nuclear receptor interacting protein 2)
- PGA5 (pepsinogen A5)
- BRICD5 (BRICHOS domain containing 5)
- TPTE2 (transmembrane phosphoinositide 3-phosphatase and tensin homolog 2)
- FBXW12 (F-box and WD repeat domain containing 12)
- HMGCS1 (3-hydroxy-3-methylglutaryl-CoA synthase 1)
- MSMO1 (methylsterol monooxygenase 1)
- PRR13 (proline rich 13)
- MS4A13 (membrane spanning 4-domains A13)
- TMEM225B (transmembrane protein 225B)
- DLST (dihydrolipoamide S-succinyltransferase)
- ZNF597 (zinc finger protein 597)
- EVI2B (ecotropic viral integration site 2B)
- DPH1 (diphthamide biosynthesis 1)
- PRPSAP2 (phosphoribosyl pyrophosphate synthetase associated protein 2)
- DCAF11 (DDB1 and CUL4 associated factor 11)
- QRFPR (pyroglutamylated RFamide peptide receptor)
- TIMM8A (translocase of inner mitochondrial membrane 8A)
- NTRK3 (neurotrophic receptor tyrosine kinase 3)
- PDGFRA (platelet derived growth factor receptor alpha)
- IL15 (interleukin 15)
- DDX56 (DEAD-box helicase 56)
- GBA1 (glucosylceramidase beta 1)
- TUG1 (taurine up-regulated 1)
- ZCCHC17 (zinc finger CCHC-type containing 17)
- RUMY3 (RUMY family member 3)
- RGL3 (ral guanine nucleotide dissociation stimulator like 3)
- IDI1 (isopentenyl-diphosphate delta isomerase 1)
- JRK (Jrk helix-turn-helix protein)
- ACAT2 (acetyl-CoA acetyltransferase 2)
- THBS2 (thrombospondin 2)
- TGFBR1 (transforming growth factor beta receptor 1)
- RBM12B (RNA binding motif protein 12B)
- TCEAL7 (transcription elongation factor A like 7)
- CSPP1 (centrosome and spindle pole associated protein 1)
- MYBL1 (MYB proto-oncogene like 1)
- ZNF567 (zinc finger protein 567)
- ERCC2 (ERCC excision repair 2, TFIIH core complex helicase subunit)
- YDJC (YdjC chitooligosaccharide deacetylase homolog)
- RP9 (RP9 pre-mRNA splicing factor)
- RPL37 (ribosomal protein L37)
- KIF20B (kinesin family member 20B)
- SMIM24 (small integral membrane protein 24)
- NELFCD (negative elongation factor complex member C/D)
- OLFM1 (olfactomedin 1)
- CLNS1A (chloride nucleotide-sensitive channel 1A)
- PRKAG1 (protein kinase AMP-activated non-catalytic subunit gamma 1)
- SQLE (squalene epoxidase)
- HTR1E (5-hydroxytryptamine receptor 1E)
- DIAPH1 (diaphanous related formin 1)
- ZNF470 (zinc finger protein 470)
- KPNA5 (karyopherin subunit alpha 5)
- KIF13B (kinesin family member 13B)
- SPTB (spectrin beta, erythrocytic)
- EMC2 (ER membrane protein complex subunit 2)
- CR1 (complement C3b/C4b receptor 1 (Knops blood group))
- STK31 (serine/threonine kinase 31)
- AGAP6 (ArfGAP with GTPase domain, ankyrin repeat and PH domain 6)
- CDV3 (CDV3 homolog)
- POPDC3 (popeye domain cAMP effector 3)
- DYNC2LI1 (dynein cytoplasmic 2 light intermediate chain 1)
- NLRP2 (NLR family pyrin domain containing 2)
- ANG (angiogenin)
- OPHN1 (oligophrenin 1)
- METTL3 (methyltransferase 3, N6-adenosine-methyltransferase complex catalytic subunit)
- DDX55 (DEAD-box helicase 55)
- S1PR2 (sphingosine-1-phosphate receptor 2)
- TANC2 (tetratricopeptide repeat, ankyrin repeat and coiled-coil containing 2)
- EIF2B2 (eukaryotic translation initiation factor 2B subunit beta)
- DHCR24 (24-dehydrocholesterol reductase)
- MRPS14 (mitochondrial ribosomal protein S14)
- FAM171B (family with sequence similarity 171 member B)
- NPDC1 (neural proliferation, differentiation and control 1)
- EVA1B (eva-1 homolog B)
- UNKL (unk like zinc finger)
- SLC25A3 (solute carrier family 25 member 3)
- SPATA21 (spermatogenesis associated 21)
- EFCAB7 (EF-hand calcium binding domain 7)
- HNRNPDL (heterogeneous nuclear ribonucleoprotein D like)
- SFXN5 (sideroflexin 5)
- RAPH1 (Ras association (RalGDS/AF-6) and pleckstrin homology domains 1)
- ARHGEF40 (Rho guanine nucleotide exchange factor 40)
- NDUFS7 (NADH:ubiquinone oxidoreductase core subunit S7)
- FAAP24 (FA core complex associated protein 24)
